# CPC020 PC3 24H-minoxidil-10.0

Organism: Homo sapiens
Source: Enrichr library LINCS L1000 Chem Pert
Set type: genes differentially expressed after treatment with a drug or compound
Resource: https://clue.io/

Up-regulated or higher (46):
- PLXNB1 (plexin B1)
- CACNA1I (calcium voltage-gated channel subunit alpha1 I)
- NCKAP1 (NCK associated protein 1)
- RIMS2 (regulating synaptic membrane exocytosis 2)
- SLC38A7 (solute carrier family 38 member 7)
- NPRL3 (NPR3 like, GATOR1 complex subunit)
- GINS3 (GINS complex subunit 3)
- SLC30A10 (solute carrier family 30 member 10)
- ICE1 (interactor of little elongation complex ELL subunit 1)
- SLC38A6 (solute carrier family 38 member 6)
- COX7B (cytochrome c oxidase subunit 7B)
- BIRC3 (baculoviral IAP repeat containing 3)
- PRY (PTPN13 like Y-linked)
- REEP4 (receptor accessory protein 4)
- ACTL7A (actin like 7A)
- SLC29A1 (solute carrier family 29 member 1 (Augustine blood group))
- KCNS3 (potassium voltage-gated channel modifier subfamily S member 3)
- PLSCR2 (phospholipid scramblase 2)
- PLP1 (proteolipid protein 1)
- PODXL (podocalyxin like)
- POP5 (POP5 ribonuclease P/MRP subunit)
- ATP8B2 (ATPase phospholipid transporting 8B2)
- PLS3 (plastin 3)
- KLHL35 (kelch like family member 35)
- AP1S1 (adaptor related protein complex 1 subunit sigma 1)
- UTP25 (UTP25 small subunit processome component)
- SMARCD2 (SWI/SNF related BAF chromatin remodeling complex subunit D2)
- POLR3F (RNA polymerase III subunit F)
- TAF7L (TATA-box binding protein associated factor 7 like)
- RNASEH2A (ribonuclease H2 subunit A)
- ADAMTS8 (ADAM metallopeptidase with thrombospondin type 1 motif 8)
- SERPINB3 (serpin family B member 3)
- KCNF1 (potassium voltage-gated channel modifier subfamily F member 1)
- DPYSL4 (dihydropyrimidinase like 4)
- ATP6V0C (ATPase H+ transporting V0 subunit c)
- SRC (SRC proto-oncogene, non-receptor tyrosine kinase)
- ATP2A3 (ATPase sarcoplasmic/endoplasmic reticulum Ca2+ transporting 3)
- KLK10 (kallikrein related peptidase 10)
- LILRB3 (leukocyte immunoglobulin like receptor B3)
- ARHGAP28 (Rho GTPase activating protein 28)
- NEU2 (neuraminidase 2)
- CRHR2 (corticotropin releasing hormone receptor 2)
- RASA1 (RAS p21 protein activator 1)
- LOX (lysyl oxidase)
- KCTD14 (potassium channel tetramerization domain containing 14)
- SPINK2 (serine peptidase inhibitor Kazal type 2)

Down-regulated or lower (43):
- ADAMTS9 (ADAM metallopeptidase with thrombospondin type 1 motif 9)
- AGO2 (argonaute RISC catalytic component 2)
- ALDH3B1 (aldehyde dehydrogenase 3 family member B1)
- ANXA11 (annexin A11)
- AOX1 (aldehyde oxidase 1)
- AP1M2 (adaptor related protein complex 1 subunit mu 2)
- ARHGEF3 (Rho guanine nucleotide exchange factor 3)
- ASB4 (ankyrin repeat and SOCS box containing 4)
- ATG9A (autophagy related 9A)
- B9D2 (B9 domain containing 2)
- BSPRY (B-box and SPRY domain containing)
- CAPN10 (calpain 10)
- CASP5 (caspase 5)
- CCDC106 (coiled-coil domain containing 106)
- CLCN7 (Cl-/H+ antiporter 7)
- CREB3L1 (cAMP responsive element binding protein 3 like 1)
- CROCC (ciliary rootlet coiled-coil, rootletin)
- CSF2RA (colony stimulating factor 2 receptor subunit alpha)
- CTNNA1 (catenin alpha 1)
- DLEC1 (DLEC1 cilia and flagella associated protein)
- DPT (dermatopontin)
- EDNRA (endothelin receptor type A)
- FRZB (frizzled related protein)
- FSCN1 (fascin actin-bundling protein 1)
- GRN (granulin precursor)
- GTSE1 (G2 and S-phase expressed 1)
- H1-4 (H1.4 linker histone, cluster member)
- H2AZ2 (H2A.Z variant histone 2)
- HIKESHI (heat shock protein nuclear import factor hikeshi)
- KBTBD2 (kelch repeat and BTB domain containing 2)
- KCNJ5 (potassium inwardly rectifying channel subfamily J member 5)
- KRT10 (keratin 10)
- KRT5 (keratin 5)
- LIN7A (lin-7 cell polarity scaffold A)
- MAPKBP1 (mitogen-activated protein kinase binding protein 1)
- NUP133 (nucleoporin 133)
- PMM2 (phosphomannomutase 2)
- PSME2 (proteasome activator subunit 2)
- RBM15B (RNA binding motif protein 15B)
- TAF4 (TATA-box binding protein associated factor 4)
- TIMM17B (translocase of inner mitochondrial membrane 17B)
- TSC22D3 (TSC22 domain family member 3)
- WDR83OS (WD repeat domain 83 opposite strand)
